furosemide
Homo sapiens, DSigDB

Evidence: expression signature from Connectivity Map microarrays

Down in HL60 cells (3):
RPL27A, RPL37A, RPL38

Up in HL60 cells (1):
CXCL8

Down in PC3 cells (1):
- NPRL3 (NPR3 like, GATOR1 complex subunit)

Up in PC3 cells (6):
- GINS4 (GINS complex subunit 4)
- GNL3L (G protein nucleolar 3 like)
- H1-3 (H1.3 linker histone, cluster member)
- HSP90B1 (heat shock protein 90 beta family member 1)
- LINC00273 (long independently transcribed non-coding RNA 273)
- ZNF652 (zinc finger protein 652)
